# Pexidartinib (hydrochloride)_NCI-H596

Organism: Homo sapiens
Source: Harmonizome dataset Tahoe Therapeutics Tahoe 100M Perturbation Atlas
Set type: drug perturbation
Association: gene-drug perturbation associations by differential expression of gene following drug perturbation
Measurement: gene expression by RNA-seq

Pexidartinib (hydrochloride) perturbation in NCI-H596 cell line (Tahoe Therapeutics)

Increased expression (37):
- SLIT2 (slit guidance ligand 2)
- PGK1 (phosphoglycerate kinase 1)
- EFNA5 (ephrin A5)
- PABPC1 (poly(A) binding protein cytoplasmic 1)
- TENM3 (teneurin transmembrane protein 3)
- ACTN4 (actinin alpha 4)
- RPL26 (ribosomal protein L26)
- PARD3 (par-3 family cell polarity regulator)
- ANKRD12 (ankyrin repeat domain 12)
- LMO7 (LIM domain 7)
- RUNX1 (RUNX family transcription factor 1)
- HSP90AA1 (heat shock protein 90 alpha family class A member 1)
- NAP1L1 (nucleosome assembly protein 1 like 1)
- KMT2C (lysine methyltransferase 2C)
- ASPH (aspartate beta-hydroxylase)
- RABGEF1 (RAB guanine nucleotide exchange factor 1)
- TANC2 (tetratricopeptide repeat, ankyrin repeat and coiled-coil containing 2)
- PDE4D (phosphodiesterase 4D)
- EXT1 (exostosin glycosyltransferase 1)
- CD44 (CD44 molecule (IN blood group))
- FNDC3B (fibronectin type III domain containing 3B)
- AGAP1 (ArfGAP with GTPase domain, ankyrin repeat and PH domain 1)
- FLNB (filamin B)
- ACTG1 (actin gamma 1)
- PITPNC1 (phosphatidylinositol transfer protein cytoplasmic 1)
- OGA (O-GlcNAcase)
- FAT1 (FAT atypical cadherin 1)
- KMT2E (lysine methyltransferase 2E (inactive))
- SLC38A1 (solute carrier family 38 member 1)
- CDH13 (cadherin 13)
- NFAT5 (nuclear factor of activated T cells 5)
- RPS6 (ribosomal protein S6)
- GBE1 (1,4-alpha-glucan branching enzyme 1)
- WSB1 (WD repeat and SOCS box containing 1)
- SAMD4A (sterile alpha motif domain containing 4A)
- TRIO (trio Rho guanine nucleotide exchange factor)
- CTNNA1 (catenin alpha 1)

Decreased expression (35):
GAPDH VIM FN1 ERO1A PTMA HSPA5 HSP90B1 AKAP12 COL6A3 INHBA MMAB MYOF IMMP2L DSCAM MAML2 P4HB PKM TPT1 DPP10 TMSB10 NALF1 NDRG1 PSD3 PTK2 PDE3A
LIMS1 EGFR FTL DST KTN1 PDE10A MACF1 MAML3 RPL35A ZFAND3
